Genes Changed In HD Vs Control iPSCs After 45 D Of Differentiation E-MTAB-5964
Mus musculus, Enrichr library HDSigDB Mouse 2021

Study: E-MTAB-5964
Set type: gene signatures collected for Huntington's disease research
Resource: https://www.hdinhd.org/

Genes (65):
Acot11, Agrp, Ano9, Apoc2l, Bpifb4, Bptf, Capn12, Cd300a, Cd300c, Cd79b, Cdc42ep1, Ciart, Cops6, Dusp22, Efhc2, Etv3, Exo1, F3, Fam217b, Folr2, Gbe1, Gpr34, Habp2, Hcls1, Idh3a,
Kynu, Lax1, Lilra5, Maged2, Mindy4, Mns1, Mxra8, Naaa, Ncf4, Ogfrl1, Opn1sw, Pkhd1l1, Pla2g1b, Plek, Pold4, Rasgrp3, Rbks, Rbm4, Rbm4b, Rgn, Rpl10l, Sdsl, Slc12a2, Slc16a5, Slc38a10,
Slc40a1, Smim24, Snord32a, Sting1, Tead4, Tktl1, Tmem125, Tmt1b, Tpcn2, Trpc2, Tspan12, Uhrf1, Vsig4, Wnt2, Xkr6
